Organism: Homo sapiens
Source: Harmonizome dataset CM4AI KOLF21J CRISPRi Gene Perturbation Atlas
Set type: gene perturbation
Association: gene-gene perturbation associations by differential expression of gene A following perturbation of gene B
Measurement: gene expression by RNA-seq

Increased expression (249):
PAX3, GATA2, ZNF705D, TNFRSF9, PTGER1, VSIG8, TDRD9, SELL, CRH, OSTN, C11orf87, SLC39A4, PAX1, GPR88, SULT1A4, SIGLEC6, PXDC1, TLX2, DIRAS3, SLC22A8, SOWAHB, DLL4, COL15A1, BOLA2, LEP,
DHRS9, WFDC11, GALP, TMEM40, CD3E, AMPD1, FAM9A, PNLDC1, TMEM132C, LRRC63, PCP4L1, TAS2R19, TRPC5OS, MYO1G, C10orf53, MPP4, RNF39, PASD1, ATP13A5, COX4I2, TMPRSS11D, GGT5, PDE6A, DMP1, CDH5,
SLC26A9, RXFP2, KLHL30, GJA5, CAPN14, ACOT4, ELAVL4, ISM2, TBX20, RAET1E, SLC22A10, SYCP2, PDILT, DUXA, MAP1LC3C, WDR38, TMEM236, SIM2, SCRT2, FAM186A, SLC25A41, CDKN2A, GJB4, GJB5, NR1I3,
UPB1, UNC13C, NDST4, C4orf17, MAGEB3, SLC35G5, CIMIP2B, OLAH, PGBDF, MEOX1, OR2J3, NLRP4, HMGCS2, KCNN4, TEX19, SMIM45, P2RX2, COL6A5, ASTL, SIRPD, ITGB7, ALOXE3, MUSK, NUPR1, F2RL3,
SLC6A12, MAB21L2, COX6A2, RANBP3L, MEIOSIN, CCDC27, EMP1, LOC124903372, LOC122526780, FAM240A, SLC17A3, EVI2A, FCER1G, FOXS1, PNMA6F, HSFX4, DRC10, WNT2, ESPNL, SERPINB2, HTR1B, B4GALNT1, CIMAP1B, BCL2L15, NOTCH2NLB,
TYR, ERVV-2, POU4F1, TOPAZ1, TENT5D, TMPRSS3, TMEM86A, FMOD, FUT6, POTEJ, PAQR7, SPRR2F, TMIGD3, ADGRG3, APOBEC3H, EIF3CL, CYP3A43, LPO, PLA2G1B, TGM5, TGM4, BPIFC, ADRA1B, LHB, IFNK,
RAG2, GBP1, CT55, S100A14, BTNL2, AQP6, CYSLTR1, CYP2A6, LCN1, GSTT4, H3-5, CCL20, ADAM7, CES4A, TSPAN32, NECTIN4, HS3ST6, APOB, APOD, H2BC1, STING1, SPDYE10, ABCD3, CHST1, GCAT,
SLC36A1, PDIA3, RAP1B, SH2D6, CPZ, ARPC2, IPO11, COL9A3, RPL39, UBE2S, BMP8A, GALNT9, CLPSL1, FAM131C, INSL3, KCTD21, F11, LCAT, GAK, NFIL3, RBM5, DDT, LTO1, ZDHHC4, SNAP47,
PRPS1, PTCD1, DOCK1, INSR, CIAO2A, FAM209B, ABCG4, ABCE1, ELAC1, DAB1, SEPTIN8, PPDPF, PCDHB3, NAPSA, ZBTB47, DEF8, BAG1, MRPL54, ZNF513, NAGPA, CASP2, FUBP3, TGDS, LRP10, AK5,
ZNG1E, KGD4, NOMO2, SOCS5, RGPD8, DMTF1, BRD2, STMN1, TAC3, SMIM10L2A, RUNDC3B, CEP83, PAK1IP1, CCDC160, ZNF215, PTGR2, ABCC3, OGFR, FAM171A2, TMSB10, CEP295, BSG, HAVCR2, AKT1

Decreased expression (82):
LYST, FGF20, SLFN5, SPON2, LRRTM1, AQP4, HAS1, RAI2, DCAF12L2, CX3CL1, ICAM5, DAND5, OR2A42, TMEM151A, CLEC4G, AKAP14, HAL, OR2A12, TNFRSF18, PFN4, KLHL31, VCX, EGFLAM, CHIT1, RHBDL1,
CHCT1, SSC5D, PCDHGA7, TM4SF20, GREM2, VILL, GARIN2, LMO2, MYLIP, HRH3, ASPN, ZDHHC11B, CLCN2, RALB, ABCA2, FBXW2, CLVS2, LIG4, INSIG1, ZIC5, CYB5R5, FARP1, TCAF1, VPS37A, WWTR1,
CCNG2, GIGYF1, ADAMTS14, HSD17B8, RASGRF2, QTRT1, FHIT, PGRMC2, PHB2, EYS, ANKRD28, TOMM40L, LMNTD2, STX19, OPLAH, FAT2, NUP160, C19orf18, DST, LNPEP, PDP1, ABCA1, ZNF425, MEF2C, AGBL3,
CORT, UBALD1, SPON1, HSPA1A, SORBS3, NICN1, GORAB

Set: PPARG
peroxisome proliferator-activated receptor gamma. This gene encodes a member of the peroxisome proliferator-activated receptor (PPAR) subfamily of nuclear receptors. PPARs form heterodimers with retinoid X receptors (RXRs) and these heterodimers regulate transcription of various genes. Three subtypes of PPARs are known: PPAR-alpha, PPAR-delta, and PPAR-gamma. The protein encoded by this gene is PPAR-gamma and is a regulator of adipocyte differentiation. Additionally, PPAR-gamma has been implicated in the pathology of numerous diseases including obesity, diabetes, atherosclerosis and cancer. Alternatively spliced transcript variants that encode different isoforms have been described. [provided by RefSeq, Jul 2008] (NCBI Entrez Gene Database, 5468)
